# KCNG1 knockdown 96h A549

Organism: Homo sapiens
Source: Enrichr library L1000 Kinase and GPCR Perturbations
Set type: genes differentially expressed after knockdown, knockout, mutation or overexpression of the named gene
Resource: https://clue.io/

Up-regulated or higher (300):
LCOR, SOCS1, AQP6, TPT1, TREX2, SOX14, ZC3H3, MIER2, GPR173, CIITA, BMP8A, TEDAR, OR1F2P, VWA7, CCL13, IFNA6, SIGLEC7, CABP1, RPS14, KLF8, ALOXE3, TACR2, DDX28, SUGP1, CAMK2A,
CDK13, NEURL1, CDH8, WAPL, OPRM1, RFPL1S, N4BP2L2-IT2, ZNF613, KRT85, DGKQ, TAOK2, ATXN2, TRIP11, LOC157562, LYN, GUCA1A, RPL23A, AKAP5, H4C4, MBD5, CFL1, MYF5, HTR2A, CCDC144A, PAPOLB,
RPS13, PSMB1, FSCN2, BAIAP2, DNAJC11, MGAT3, GRK4, CCDC82, ZNF324, RIMS2, KCNJ9, CCDC93, NR6A1, HLA-DOA, CDKL5, CYSLTR1, RPL7A, OR2J2, PPARD, SRF, KIF25-AS1, C5AR2, KALRN, GSTCD, ABL2,
KCNIP2, HEXA, HLA-DMA, PCDHB17P, OGA, TACR1, TMOD2, TSGA10, HTR1E, LPAR2, GDNF, DOT1L, SMURF1, NDUFAF5, KPLCE, SMARCA5, SLC9A5, GUCY2F, PRPF31, ADAM2, PMCHL1, MAU2, ZNF235, GAD2, OR1E1,
EEA1, SLC6A5, CALCR, MR1, PCDH11Y, HCRT, GNAT2, EDC4, RLBP1, MAN2C1, BRWD1, TAF6L, DCLRE1B, ZBTB7A, CCT8, EPHA5, CACNA1F, CLTC, ZNF471, OR2S2, RPS6, GNAT1, CTAGE11P, ADGRB3, CMKLR1,
AVL9, OTOF, PRMT8, LRCH1, IL22, SMIM2, RXFP3, TMEM94, ITPKA, GUCY1A2, ZNF460, PRPS1L1, GRM7, PHF24, KRTAP4-7, H4C7, DAB1, PPIA, DLGAP2, FGF22, PAK4, CACNG3, GRIN2C, LINC00588, ACRV1,
SIKE1, MAPK11, PDCL, PLOD3, RBBP6, IKZF2, TAPBP, TAF7L, IL36RN, BTN2A1, GNL3LP1, CDH9, ZNF355P, P2RY1, CRHR2, MUC3B, PTPN21, SIGLEC8, PIK3R4, H2BC13, SLC49A3, OGFR, H1-6, RNF40, NTSR2,
ADAM18, ACTL7A, RPS18, ZNF500, CNKSR2, NR5A1, SYMPK, FOXE3, OR7C2, ABCD1, PRO2012, ZCCHC4, MTNR1B, PDC, GPR31, E2F2, LDHAL6B, HTT, RPS20, NFKB2, SRD5A3, RPL41, SETD2, DOC2A, CYLC1,
PRDM9, UBR4, SLC4A5, IST1, KRTAP2-4, RPL7, FSTL4, KCNJ4, E2F3, SYT12, GPR45, RPL19, FBXW10B, CORO7, HEPH, MCM3AP, ZNF480, GOLGA6A, KCNB1, ERICH1, SYNJ1, PGK2, GMEB1, MPL, MFAP1,
KPNA6, DMC1, ZKSCAN5, SP2, LGALS13, CELF1, CHAT, FZD8, TECPR2, CCT8L2, GOLGB1, RS1, GRIN1, TMLHE, OR2B6, RBMXL2, IL13, SMAD5-AS1, SATB2, EEF1G, DRD3, LFNG, RRP8, ANKLE2, GLP2R,
RPL30, RPL32, RFX3, EEF1A1, HEXA-AS1, H3C12, GRM5, RECQL5, KRT37, RPS10, KRT19P2, MUL1, TTC4, TULP2, AP5Z1, DNTTIP2, DIAPH2-AS1, ZNF41, RPS24, JAK3, IDS, KRTAP1-3, GRIN2B, N4BP1, DKFZP434A062,
ZIC4, NCKIPSD, TAP2, RGS6, NEU2, UBC, TCP11, OR7C1, CRX, MED25, GSG1, ELAC2, ZNF79, EMC3, KIF24, RPLP0, RNFT1, CAMK1G, MYO7B, LRRN2, H3C6, RPL37, CTSL, TRIM21, B3GALT5

Down-regulated or lower (300):
NLRP1, PSPN, NAGLU, NAE1, EIF4E, EXD3, GJA8, TAF4, XCR1, ADAMTS13, GPR32, MYC, TP63, MMP24, CYP2R1, CCHCR1, PDS5A, LILRA2, SPG21, BBIP1, SEC14L4, H2AC16, AVPR2, TMEM97, ZC3H7B,
TEX13A, PA2G4, CHRNE, LBX1, GLRA2, TAFAZZIN, LOC100287590, ECH1, SLC18A3, MAP7D3, BRF1, NPFFR1, IGHA1, PPP1R3A, TCF12, FOLR3, VEGFB, DPYSL2, KCNQ4, PCDHGC3, CENPO, NCAPH2, RALGAPA1, GIPR, CHMP6,
PCNA, SMYD5, CHRNA6, LILRA1, RUFY3, DUS4L, PARP16, PCDHB11, CCDC28B, CADPS, GLRX3, HDHD5, CASC3, SBF1, NGB, SLC25A17, DHRS12, RNF115, FOXP3, GALR2, RND2, ANKRD40, ATP11A, ERC2-IT1, GTPBP1,
LIPC, PCDHB12, CPN1, NUDT13, TIMELESS, CCR10, NIPAL3, CPLANE2, KCNB2, PARD6A, MSN, PADI4, CEP63, APBB1, NECTIN1, FSHB, PRAF2, FAM186A, SHMT1, GRM8, ROCK1, TNR, FUT5, ITGAE, SLC2A11,
ADH5, SNTG2, CADM4, MAL, S100A13, ADGRE3, KHK, IBA57, ABCF2, HTATSF1, RGS11, PIGO, TSR1, PPP4R3B, DGKA, BTBD7, SRRM1, HSF2BP, LILRA3, TBCE, FTSJ1, CDKN2A-AS1, SDHB, ZNF783, OPRPN,
DXO, MICU1, HTR7, CD5, EPHA1, RBBP9, NFKBIL1, RNF41, GRIP1, XRCC3, PRDM5, FAM90A1, KIF1C, SNHG20, CRYBA1, MTMR8, MYH15, LARGE1, INSRR, LRRC75B, SEC23IP, WFDC8, COL19A1, FASTK, TIAL1,
KCNH4, BET1L, HFE, GABRR2, ADAM7, OCLM, TLE1, ELP6, NYX, TTC38, HTR7P1, SARDH, KRT36, GNAS, ZBP1, DNM1, ZDHHC6, UBA3, MIA2, ERCC8, NHLH2, PAX1, MTHFR, KRT81, DHODH,
PDCD1, FCN2, PAIP1, COX6A2, RBM34, OR10H1, USP22, PDIA4, MTSS2, PCYT1B, LILRB3, SLC35B1, MRPS16, SLC35F5, MKRN7P, NCLN, EIF4G2, TUBGCP3, DYNC2I1, SLC2A2, TNXB, PARP1, OBSCN, CACNG5, NUDT2,
ZFP64, CFAP410, ATP8B2, NENF, NIPSNAP1, PRPF39, HTR1A, GP9, POMC, TYMS, ZNF32, PDX1, S100A4, ESRRA, UBE2D4, L2HGDH, TCF3, MRPL12, LILRA6, HOXA6, ICE2, USP21, TBX10, PDK2, P3H3,
TOMM22, PKD2L1, UCP3, GCAT, LINC00474, COTL1, PCDHGA11, PHLDB1, DUSP26, POLDIP2, NABP2, TSPY1, DSCC1, HSPB1, ZNF335, DNAJC22, DHFR, HMG20B, PCIF1, FOXC2, THSD4, TUBA8, ADH6, RNF5, LGALS13,
ALDH1A1, ARMC6, FRS3, SOX15, RAB11B, SMO, MAP2K5, COX11, UGDH, TRPM2, CYREN, PTH1R, PDE6A, NUDT7, TSHB, RHEB, PATJ, INO80D, FBXO40, KDM8, GCNT4, EPB41L4A, USP36, CEBPE, SLC25A4,
VAV3, LPAL2, PPP2R5B, GEMIN8, ATP1A3, SMNDC1, MPP2, ARMC7, SLC16A8, CYCS, RIC3, LSM12, SIGLEC5, GRTP1, UFSP2, ART1, IL21, GHRHR, SAMD14, TRAIP, SRSF3, PRDM8, RAI1, NLE1, CRYGC
